Organism: Homo sapiens
Source: Enrichr library LINCS L1000 Chem Pert Consensus Sigs
Set type: genes differentially expressed after treatment with a drug or compound
Resource: https://maayanlab.cloud/sigcom-lincs/#/Download

Up-regulated or higher (249):
ABCC1 ABCG2 ACSL5 ACTA2 AEBP1 AGL AGR2 AHCYL1 AKAP12 AKR1B10 AKR1C1 AKR1C2 AKR1C3 ALDH1A1 ALDH3A1 ANXA4 AP1S1 APBA2 ARFGEF1 ARID1A BAG2 C3 CA12 CA2 CA8
CAPNS1 CAV1 CAV2 CCDC86 CD200 CD74 CD99 CDC25B CDH11 CEBPB CEBPG CFD CHAC1 CHGB CHMP2A CHN1 CHP1 CHPT1 CIAO3 CKB CLC CLIP3 COG5 COL15A1 COL18A1
COL1A2 COL6A2 COPB2 COX6B1 COXFA4L2 CPA3 CPE CRK CS CST3 CSTA CTDSP2 CTSZ CUX1 CXCL13 CXCL5 CYP4F11 DGKZ DLX5 DNTT DPP8 DSTN DUSP2 DYNC1I1 ELANE
ELMO1 EMP1 EMX2 EPAS1 EPHB6 EPS8 ESD ESR1 FAM117A FGA FGB FGFR3 FNDC3A FOXA2 FOXO1 G6PD GALC GANAB GATAD1 GCNT3 GMFG GNG11 GPI GPM6B GPNMB
GPRC5C GPX2 GSR GYPC HACD3 HEBP2 HGD HIRA HOXB7 HPGD HSPG2 ID1 IGLL1 IL1R1 INA IPO13 ITFG1 ITM2C JAG1 JCHAIN KPNB1 KRT13 KRT19 LEF1 LPAR6
MAOA MAPKAPK5 MAVS MDFIC MECOM METTL1 MMP12 MMP7 MMP9 MPO MRTFB MS4A3 MSL1 MSL2 MUC4 MXRA5 NAMPT NCOA1 NCOA6 NDRG3 NEDD9 NELL2 NLRP2 NOTCH3 NQO1
NR0B1 NRCAM NUDT11 ORM1 OS9 OSER1 OSR2 PAK1 PAN2 PER1 PFN2 PHACTR4 PIP4K2C PLCB1 PLPP1 POLG2 POLR2I POU4F1 PPP4R3A PRAME PRDX2 PRR15L PRTN3 PTP4A1 PTPRM
QPCT RAD23B RADX RANBP9 RASA4 RASGRP1 RBM6 RETREG1 RGCC RHOB RIMBP2 RIPOR2 RNASET2 RNF6 RPS26 RSL1D1 S100A9 S100P SERPINF1 SFRP4 SIK1 SKAP2 SLC25A14 SLC38A2 SMAD1
SMAGP SMG7 SMYD2 SNAP25 SOD2 SORBS2 SORL1 SOX17 SPARCL1 SPINK1 SPON1 SPRY1 SRC SSBP2 STC1 STEAP1 SYT1 TALDO1 TBC1D1 TBC1D31 TBXA2R TENM4 TENT5A TGFBR2 TMPRSS4
TNFRSF21 TOB1 TOX3 TPRKB TPSAB1 TPSB2 TRIM2 TRPV2 TSC2 TSPAN31 TSPAN7 UBA1 UBL3 VAMP5 VPS28 YWHAH ZBTB16 ZKSCAN1 ZNF394 ZNF423 ZNF586 ZNF652 ZNF91 ZSCAN18

Down-regulated or lower (245):
SLC31A2, MT2A, EVI2A, MYL4, RBKS, MARCO, CXCL12, PLSCR4, PUF60, KRAS, GSTT2, KRT14, PTPRE, SFRP1, BBX, NR2F1, ABAT, TYMP, TIMM9, MGLL, PNMA2, TOM1L1, FABP7, IL17RB, LIMCH1,
ADGRG6, PIP, FBN2, SPHK1, MT1X, EEF1D, MRPS16, ANXA5, TMEM45A, APOC2, LAPTM5, ODAM, FXYD6, ZFAND6, TMED7, ZNF185, GGH, NUP85, IFI30, CHIC2, PLEKHJ1, CETN2, S100A7, COTL1, HBEGF,
HEXB, GGA3, TNC, MT1E, GOLGA8H, FDXR, VIM, FILIP1L, MT1G, ZCCHC24, MYBPC1, DNAJB6, RNASE6, REEP1, MT1HL1, PBX3, CDKN1C, SOX9, KCNN4, PIM1, MT1H, TSPO, DMD, PDLIM4, SFXN3,
TOR1A, SOAT1, KRT16, PMP2, KRT6B, PPP2R5C, FAM13B, MYL1, ENO1, MAF, PCDH9, SH3GLB2, SPINK2, G0S2, FBP1, PHLDA1, CD36, SLIT2, EPN2, CRELD2, PPIB, PPP2R2B, GPX1, PCLAF, PRL,
CLIC4, TRIM8, DLK1, MS4A4A, NSDHL, ARHGAP29, DYNLT3, ADAP2, GOLT1B, CCL21, ZBTB38, ALCAM, ALDOB, SOX11, KIF14, RB1CC1, SERPINB2, ST6GALNAC2, COL4A3, C7, JPT1, IER3, IRF8, WWTR1, SLC12A2,
SLC44A1, ARMCX1, TUBA1A, RNF167, S100A14, ALDH1A3, CDKN1B, MYO6, PJA2, ATP6V1G1, PSMD10, AGPAT5, GPC3, ALOX5, TCN1, ITPRID2, PGAM1, ACTC1, XPNPEP1, LACTB2, PPIF, MGAT2, PSMD2, STK17A, TNFSF10,
OXTR, TNFRSF10B, CCL19, CAPG, MT1F, COL9A3, PLOD2, FMOD, PDCD4, CTSV, SYNM, CBFB, UFL1, CCR1, WDTC1, PLAT, MIA, ZBED2, APOD, PLA2G2A, MAGEA3, LYVE1, PAPSS2, DLX2, NANS,
NPC2, HMG20B, CSRP2, FMO1, BST2, SPOCK1, ABCA1, CAST, MEF2C, SGCE, COL4A5, PXDN, PNISR, GPX3, LY86, TMSB15A, LIPG, HLA-DQA1, S100B, TMEM38B, SGPL1, TSPAN15, FABP1, RABGGTB, THBS1,
IKZF1, EPHB3, FGF1, TNNT1, SLC1A1, DSP, SRPX, DACH1, LGALS1, TNFAIP8, TRPS1, PLK2, MAN2A1, SCD, ANXA3, SEMA6A, CKM, KRT8, NPY, LAP3, GRN, FOLR1, IFRD2, OASL, ACADVL,
RGS4, GLS, SH3BGRL, SECISBP2L, NUTF2, PLCB3, MB, PLEK, FDPS, CTSC, RET, IFI6, CX3CR1, SLC6A14, SERPINB6, OXA1L, TTN, KLK5, PLEKHB1, KLF11

Set: Amoxicillin
